# GPR174 knockdown 96h HEPG2

Organism: Homo sapiens
Source: Enrichr library L1000 Kinase and GPCR Perturbations
Set type: genes differentially expressed after knockdown, knockout, mutation or overexpression of the named gene
Resource: https://clue.io/

Up-regulated or higher (300):
RGR CTDSP1 GADD45GIP1 LOC647070 MYCNOS MGAT4C TMEM40 IDS XYLB TRIM23 F2RL3 ITPKA MYH8 STK10 SLC7A2 NME3 KLHL1 SIM1 BMP8A CLEC3B PDX1 GOLGA2 TIMM23 PMS2P2 RHOA
P2RX4 ABI2 CXCL2 RPL9 ACOX1 CNN3 ZNF467 TEX28 RPS4X RPS19 CHRNB2 BMP6 PDE1C ADAMTS5 FAM131A RBFA FZR1 EIF5A RBM4B RAD52 PHAF1 MBL1P CD28 TULP1 CFAP70
TEP1 NABP1 LOC100508797 FAM66D RPL24 MADD FNDC8 CYP2A7P1 OAZ1 RPL21 EEF1G FOXL1 FOXB1 SIRT7 ZFHX2 CC2D1A AMELY MGAT3 FAM89B CXXC1 UBC NECTIN1 GALR1 SELENOT PPP2CB
INPP5K GTPBP2 KATNIP PPM1G ZKSCAN5 PQBP1 NUP155 FAABTP ZNF492 SHISAL1 IL3 NKX2-5 SPTLC2 HYAL3 BLZF1 HPCAL4 KIAA1654 NRG2 MIA2 RPS10 DLC1 RAN RBBP9 TOP6BL RPS23
L2HGDH OGT TNP1 ARID4B PADI4 PLPP1 SHCBP1L SCMH1 LMO1 FOXD1 SMIM14 INHA TRAF3IP3 RPL27 TRIO GPR27 ZIC4 PECR TBC1D29P FETUB MAFK MEF2D SPTBN2 PPARA MCF2
NR6A1 AQP6 DLX6 HTR5A ABHD8 SCAI NECAP2 SERPINA5 GLYAT SNAP91 H2AC15 LOC100130331 KCNA10 ANKS1B KAT5 ESPN CR1 VAMP1 VEGFA S1PR2 HYI ARID3A PAX9 BRF1 GAPDH
MAG MRPS11 ASMT PLCH1 TPTE LPAL2 LOC100134713 TDRD1 TBC1D22B DTNB ZC2HC1C CCDC134 CDK5R2 LOC100129648 PHC3 OR10H1 H1-6 GEMIN7 PDE2A MRPL34 AJAP1 LTB PPP4R4 ABHD18 FLJ20712
H2AC17 TUBA8 KLHDC8A GMPPA RPLP0 MINDY2 NEU2 TEDAR BUD31 RPS12 ME2 SMAD6 SDHD PRSS22 C4BPB C22orf46P IFNA6 EPB41L4A-DT TBX6 PIN1P1 RPL7A HCN2 FER ZNF224 RNF216
WDR25 ABCG1 CFAP410 SFI1 SPI1 KCNQ4 WIZ CDH22 RPL30 NAA11 RECQL5 LILRB5 RALGPS1 TMEM255A BMPR1A TCP11 RAX RHO NDUFB7 LIN37 FBXL18 CLPS CACNA2D1 TRIM31 CELA2B
ALOX15B NAV3 SLC16A7 CSF3 KCNK12 TBC1D17 PPY2P MUC8 CDK13 SARDH PRB3 KRT8 HNF4G PRELID3B CPEB3 RASGRP2 SRPK2 GTF3C1 RPS5 EDC3 DENND5B NONO HIRIP3 RASSF1 P2RX5
CPPED1 HUS1 SLC12A4 DPF1 LOC100130741 SLC49A3 LUZP2 PAK5 RPS6KB2 STUM UQCR11 PRKACG SLC35E1 HEMK1 CUL9 FBXW4P1 MED15 UNC5C ING1 CD101 C8A MAMLD1 PKD1 SCAMP1 PURA
CELA2A IBA57 SPP2 TSR1 HNF4A POM121 LBX1 SLC13A2 LCE2B KIF25 FBL HSD3B2 SACK1E WDR74 AIP NEURL1 STXBP6 PCDHA2 LRRC19 IL17RA ABO RGL2 GCGR RPL37A CEACAM4

Down-regulated or lower (300):
AAK1, ABCC2, ABLIM1, ACO2, ADD2, ADRB3, AK1, AKAP10, AKAP11, AMT, ANG, ANGEL2, APTX, ARAP3, ARHGEF11, ARHGEF12, ART3, ASB1, ASIC3, ATP6V0A2, BACE1, BAIAP2L2, BAZ2B, BBS7, BCL2L13,
BICD1, BIRC5, C14orf132, CADPS2, CARM1, CBX1, CBX5, CD44, CDC23, CDC25C, CDC40, CDH8, CDKL3, CEACAM3, CENPB, CENPS, CHCHD3, CIDEC, CLASP1, CLEC4E, CLIP1, CLTB, CNNM1, COQ2, CORT,
COX10, COX16, CPA4, CRLF2, CRTC1, CTSK, CYB5R1, DAPK2, DAPP1, DCLRE1A, DCLRE1B, DDX19A, DKK2, DNMT3L, DPY19L4, DZANK1, EDDM3A, EDDM3B, EEF2KMT, EHMT1, EIF1B, ELP4, EPHB4, EPYC, ERAP1,
EXO1, FAF2, FAS, FECH, FJX1, FN1, FNBP4, GCN1, GMEB2, GOLGA4, GPRIN2, GSTA4, GSTM4, GSTP1, GTF2IRD1, GTF3C2, GTPBP3, GUCA1B, H1-3, H1-4, H2BC15, HERC3, HESX1, HGH1, HIVEP3,
HLA-DRB4, HLA-DRB6, HOXB5, HSPBAP1, HTR1D, IFT88, IHH, IL22, IL24, IL2RB, ILKAP, IRF2BP1, ITGB4, ITSN1, JADE2, JAK2, KANK3, KAT6A, KBTBD2, KCNJ14, KCNMB3, KIAA0930, KLF8, KRT5, KRTAP5-9,
LARS2, LGALS4, LOC100506469, LOC100507284, LRRC37BP1, LYPLA2P1, MBNL2, MCM10, MCPH1, MED24, MEOX2, MICOS10P1, MIPEP, MPV17, MRC2, MRPS18C, MUC3B, MYBBP1A, MYL12A, NAA16, NACA2, NCKIPSD, NDUFAF5, NEMF, NFS1,
NHLH1, NOL9, NOP16, NTRK3, NUDT6, NUP54, OPN3, OR1A1, OR1F2P, OR5I1, OR7A17, ORC5, PAPOLG, PARVA, PCF11, PCNA, PDZD7, PELP1, PES1, PHKA2, PHLDA1, PIAS1, PIGO, PIM1, PITX3,
PLA2G6, PLK4, PLXDC1, PMS2P4, PNOC, PNPLA6, POP1, POPDC2, PPM1A, PPP1CB, PRAMEF11, PRC1, PSG11, PSMD11, PSMD2, PSME4, PTBP2, PTCD1, PTPN12, PTPN9, PUM3, PYGL, RABL3, RASA1, RASSF8,
RBM26, RBM39, RCL1, RENBP, RFPL2, RHOD, RNF123, RORB, ROS1, RRP15, RYK, S1PR1, SCN10A, SDCBP, SERPINB5, SERPINF1, SH3PXD2A, SH3TC2, SHOX2, SHPK, SIRPG, SIRT3, SLC10A2, SLC12A6, SLC13A4,
SLC1A5, SLC39A9, SLC68A1, SLC6A5, SLC7A8, SMAD9, SMARCD1, SMG7, SMG8, SMPD1, SNUPN, SP4, SPAST, SPG21, SRM, SRSF2, ST8SIA3, STAU2, STOM, TAF1A, TAF5, TAGLN, TAPBP, TCF12, TFDP2,
TGFBRAP1, THUMPD2, TIPRL, TMA16, TMEM214, TMEM222, TMEM41B, TPGS2, TPT1, TRAPPC8, TRD, TRIM10, TSPAN15, TSPO2, TTC23, TTC27, TTI2, TUBA1A, TUBB3, TYMS, UBE2O, UBE2Q1, UBOX5, UBP1, UBR5,
UBXN4, UQCR10, URB1, USP21, USP34, UTP18, VPS4A, VPS52, VRK2, WARS2, WDR59, XPO4, YARS1, YY2, ZC3H11A, ZFAND5, ZKSCAN3, ZMYM4, ZMYM6, ZNF202, ZNF286A, ZNF318, ZNF35, ZNF7, ZSCAN12
